# Paclitaxel_NCI-H596

Organism: Homo sapiens
Source: Harmonizome dataset Tahoe Therapeutics Tahoe 100M Perturbation Atlas
Set type: drug perturbation
Association: gene-drug perturbation associations by differential expression of gene following drug perturbation
Measurement: gene expression by RNA-seq

Paclitaxel perturbation in NCI-H596 cell line (Tahoe Therapeutics)

Increased expression (100):
VMP1, CTNNA1, IGF2BP2, WAC, KMT2C, ZBTB20, FAT1, PARD3, EIF3A, ROBO2, SAMD4A, CSDE1, ENO1, KIF5B, MBNL2, PABPC1, KDM4C, BPTF, FOXO3, GNPDA1, ERRFI1, PARP8, RBPJ, HSP90B1, CD55,
PRRC2C, PRKG1, EZR, DTNA, IMMP2L, EXT1, PMM2, DSCAM, ZSWIM6, LRBA, ASPH, ELL2, P4HB, ERBIN, GNAS, RPL23, FNDC3A, MBNL1, NAMPT, NR3C1, HSP90AA1, PDE8A, CANX, ZFAND3, ASCC3,
KTN1, SPAG9, MAP4K4, HDLBP, RORA, LMO7, ATXN1, NCOA3, YAP1, OGA, FER, SQSTM1, SLC25A37, GPC6, MYO6, FNDC3B, RAI14, EIF1, RAB7A, GOLGA4, SCFD1, NRIP1, GFPT1, ANKRD12, YWHAZ,
ITGB1, PTK2, SYNGAP1, DYNC1H1, PRKCA, ARHGAP32, TAS2R14, HNRNPU, ACTG1, ATP2B1, DLG1, SBF2, INHBA, HDAC9, PIAS1, EFNA5, NEDD4L, SLC38A2, DST, EEF2, RTN4, RUNX1, ANXA2, SRRM2, ARIH1

Decreased expression (100):
GAPDH EGFR VIM AKAP12 TMSB10 PKM SERPINE1 NAV1 B2M RPS8 HMGA2 ADAMTS6 CCNI FN1 CRIM1 LRRFIP1 GBE1 NAP1L1 S100A9 BRIP1 NF1 RPL11 TIMP1 FLNB HSPA5
MDM2 POTEF PTMA TXNRD1 CDCP1 HLA-B IGFBP3 KCNMA1 S100A6 LOXL2 MYO1E PPP1R12A ERCC6L2 HSP90AB1 HNRNPA2B1 TOR1AIP2 MAP1B NALF1 PLOD2 MYH9 TAOK3 VEGFA VCL OSMR TNKS
UBC FMNL2 TRIO GSK3B SNX14 LMNA RPLP1 STC1 AHNAK RPL31 ANO6 MAP4 PRELID2 RPS6KC1 P4HA1 SEC62 PPP2R5E PTPRM ARB2A GANAB RPL32 ITGA2 ARRDC3 RACK1 VOPP1
RNF149 MKLN1 SMYD3 PGK1 LDHA RICTOR SLC38A1 YBX3 RPL35A RPL13A RNF213 CD44 EIF4G3 SEC31A MMAB RPS12 GRB10 AGAP1 PRSS23 AKT3 HERC4 ANKIB1 THSD4 RPS13 RPL26
